Organism: Homo sapiens
Source: Harmonizome dataset LINCS L1000 CMAP CRISPR Knockout Consensus Signatures
Set type: gene perturbation
Association: gene-gene associations by differential expression of gene A following perturbation of gene B
Measurement: gene expression by L1000 assay

Increased expression (250):
S100A7, PEG3, ANXA3, TNNT1, S100A8, TIMM22, DLK1, TPM4, CALML5, MB, KLK5, TYRP1, RFC2, TDO2, S100A9, MARCKS, HBB, AURKB, MRPS16, THBS1, ARID4A, BMP4, EVI2A, CSTA, IDH2,
EMX2, SDC1, TIMM9, KLK6, DHRS2, KLK8, CEMIP, HTRA1, NMU, ANXA6, CLGN, FCN1, EIF5A, HLA-DQA1, FCER1A, LTF, EREG, LRRC15, POLR2I, SLPI, SAMSN1, DLGAP5, GCA, RTN2, TMEM45A,
LGALS13, PNMA2, ALDH3B2, FPR1, METRN, KRT23, IFRD2, CXCL12, RNPS1, RHOB, TUBA4A, BIRC5, PRMT1, NUAK1, ALDOA, ZNF274, RPA3, DHCR7, SLC5A6, GPR37, PPP1CB, FAM171A1, LAMP5, NSG1, SFN,
CDKN3, PRSS8, SNRPB, SLN, GLO1, SLC39A4, MRPS12, POMZP3, THEMIS2, GALNT6, MFAP2, UBE2M, FGFR1, NINJ2, PPID, TAGLN2, PADI2, CCL15, DCN, DACH1, CLDN3, ERBB4, EXT1, MAD2L1, KLK7,
ENC1, IMPA2, MCTP1, FST, IFITM2, ABHD11, PROM1, TGFB1, PBX1, LILRA2, SLC25A24, NXN, GNB2, COMMD8, ARRB2, DCAF10, APOBEC3A, ITGAE, PON3, EFNB2, CLDN10, COLEC11, IFITM3, RPS14P3, CRABP2,
APH1A, RBM3, SUB1, CX3CR1, CHST15, MLF1, VASP, SPINT2, FABP7, RXYLT1, STXBP2, IQGAP2, SNRPG, UQCRFS1, ST6GALNAC5, CILP, AK4, SELENOW, CNN2, COQ2, USP1, GAS2, HNMT, H1-10, IGFBP1,
CCN5, TMPRSS4, PLK2, MYBPC2, GLTP, WASHC4, GUK1, PPP1CA, ICAM2, LSP1, GLS, KRT16, ARG1, NREP, APLP1, SLC25A11, JUNB, DLD, NR1D2, CD48, RNASEH2A, AIF1, GAS1, RAB33A, PJA2,
GUCY2C, MAPK1IP1L, LAPTM5, LMNB1, TYMS, GARS1, POLE2, POLR2L, ANO3, CRABP1, PEG10, ETFA, PEA15, SERPINB2, POLE3, PGK1, MYBPC1, SNX17, CCNB1IP1, ADISSP, CYTIP, QPRT, F2RL1, MYH2, PITX1,
CKAP4, PMVK, CHCHD2, GALNT10, ADORA2B, RAB27A, IL10RB, EFHC2, NEFH, MEIS2, SERBP1, GATD3, SUMO3, ERH, EPAS1, KLHL41, ATP5MJ, GUCY1B1, PI3, AP1M2, NCAPD2, CRIP1, CDC42, TMSB15A, KLHDC3,
DPYD, GATM, TMEM14B, ACTN1, PHYH, NRGN, ATP2B1, GPR88, TWF2, TLR7, CEACAM8, H1-0, SCGB2A1, TNNC2, MDK, SHB, ARF5, TK1, RNF144A, SLC35A3, FASTKD3, CLDN4, FBN1, PRPF4, ENPP4

Decreased expression (250):
ADIRF, SERPINA1, RNF128, HSPA1A, A2M, XPO7, C3, SLC30A1, IGFBP5, TGM2, SPRED2, TBX3, PLAAT3, FN1, CTSL, MAOA, TAP1, MGP, MX1, EPS8, MT1M, SPINK1, MET, TIMP3, MATN2,
MXI1, S100A10, AKAP12, MYH11, CXCL13, SLC20A1, RPS4Y1, LGALS3BP, CHAC1, OFD1, PNISR, ZBTB16, MID1, SASH1, TNC, RBM34, COL15A1, RGS5, CXCL8, EMP1, PNN, GOLGA8A, LRP4, TFF3, HSPB8,
SORD, ASPH, RGCC, CXADR, PLPP1, NEAT1, OGA, ITIH5, MAF, MT1X, BEX1, FOXJ3, DKFZP586I1420, IFI27, RSRP1, CREB3L2, KCNJ16, AKR1C1, GREM1, APOLD1, SERPING1, NPY1R, MMP12, CEACAM6, VAMP1,
POSTN, MAGEA3, SNX1, CDK5RAP3, TNS1, IRS2, MT1G, FAXDC2, KANK1, TMT1A, STX16, SPOCK1, CHRDL1, OGT, CDH1, SAT1, CDKN1A, TACC2, GEM, CXCL9, PLAAT4, SDC2, REG1A, STC1, BMP2,
AQP1, IKBKE, TCIM, FOXF1, SFRP1, DUSP5, MITF, SMAD3, FGB, GCLC, LPP, HMBOX1, RBPMS, GPRC5A, MAMLD1, IGF1R, CYP4B1, ASNS, GAREM1, FABP4, PIR, MSMB, PPARG, SLC35D1, NTRK2,
MXRA5, MT1H, PLAT, BCL6, NT5E, PFKFB3, ATP6V1C1, GLA, GBP2, IL6, SLC16A4, CCDC86, RABEP2, FBLN1, TUBB6, CD99, MMP9, MFSD12, RBM6, KRT18, TGFBI, NOTCH2NLA, ZC3HAV1, ITGA6, TGFBR3,
CD320, PKD1P1, WARS1, SNTB2, NR1H3, PICALM, RAP1GAP, PLAU, PTN, CXCL10, SERINC5, FAM13A, MXRA7, MMP1, GLUL, EDRF1, ST3GAL5, STK17A, TBL1XR1, JMJD6, MCAM, UCHL1, APLP2, SMARCC2, CRYAB,
TENT5A, CCL20, CD9, MAST4, SPON2, TMEM47, VIM, SCPEP1, SPRY2, PHIP, CDK2, C1S, PCSK5, TTC39A, APOD, PIK3CA, ADCY9, COL14A1, TMEM87A, LEF1, UST, ARHGEF6, GPC3, RSRC2, ZMYND8,
BPGM, CTBP2, GSN, TAX1BP1, MICAL1, NUDT9, AQP3, MCM2, ITM2A, TNFAIP6, MICALL2, LONP2, CES1, GABARAPL1, EIF5B, APOL1, G0S2, NOTCH2, LRRFIP1, TMEM176B, TJP2, FHL1, ZFC3H1, HAPLN1, LAMP1,
MAGEA1, PIGG, MT1E, PDZK1, WDR26, NPIPA1, PHLDA2, WEE1, ASS1, TMEM100, TSPAN13, SEC62, CEACAM7, HLA-DRA, GZMA, ALDH1A3, PACSIN2, ARHGEF7, KLF9, PSMD11, BTG1, MT1F, HBEGF, KMT2A, PAN2

Gene set: BACH2
BTB and CNC homology 1, basic leucine zipper transcription factor 2.  (NCBI Entrez Gene Database, 60468)
Link: https://ncbi.nlm.nih.gov/gene/60468
